Organism: Homo sapiens
Source: Harmonizome dataset CMAP Signatures of Differentially Expressed Genes for Small Molecules
Set type: small molecule perturbation
Association: gene-small molecule associations by differential expression of gene following small molecule perturbation
Measurement: gene expression by microarray

Increased expression (99):
TCHH, ATXN2L, BUB1, ZNF771, CACFD1, UPF3A, ZFTRAF1, CAMK1D, RASL11B, WIPF1, CSF1R, COL11A2, ADAM8, CA5BP1, HYAL4, RGS12, IL23A, BCKDHB, TNFRSF17, EVI2B, CYLD, PRELID3A, ABCA7, DCTN1, UTP14A,
ZBTB33, DTNA, EMC3, WDR4, SSPN, SLC67A1-AS, SECTM1, KRT83, EFNA3, MTRF1L, NHERF2, ALDOB, TM2D1, RIF1, AKAP7, FBXO2, EPB41L4B, SIK2, CACNA1H, SUGP1, ARHGEF6, INTS7, NR2F1, NME5, FBLN1,
MAF, SCAPER, ADCY9, MUC2, WAS, AGMAT, POU6F1, TGFBR2, IGHA1, EZR, PPP1R2C, GRK5, LDB3, CD58, MGAT2, SOX12, NCLN, C19orf73, PHF20, STK17B, USP22, MFNG, DLC1, MMP13, ZNF286A,
G3BP1, CD44, USP24, NF1, ARHGEF9, TRIB2, GSPT1, CPQ, ARHGEF10, ADAM22, CASP1, NKX3-2, VPS13B, VPS13D, GRK3, INHBE, CENPO, LIMCH1, GOLGA2, NCBP1, ATP9A, SERPINA1, ARVCF, OBSCN

Decreased expression (96):
BMP4, TTLL1, DNAL4, IRF6, GTF2A1, AXIN1, SDC3, CPPED1, MAFB, CHST10, CEP131, CCDC170, CLCF1, FBXL6, IL17RA, TRAPPC2, ARMC6, MC1R, ETAA1, MTRF1, USB1, GRB7, PCSK7, CHST11, SRD5A3,
FKBP10, ZNF768, CTAGE9, ANKZF1, DDX54, L2HGDH, ZNF428, WDR25, TPCN1, PPP6R1, TAOK1, FCHO1, ONECUT2, RNF19B, PPIP5K1, GLB1L2, DCUN1D2, STIMATE, HSPA2, BRPF1, DHX57, MMP15, NDE1, LAMB3, TRAIP,
NFE2L3, UBQLN4, ISG15, HLA-J, ARHGEF16, SPHK1, MFSD11, SNIP1, PDGFRL, KYAT1, FANCE, RPS6KA4, GAREM1, CDK5RAP2, TRAF6, KMT5A, VPS33A, PHC1, MBTPS2, SPAG7, APBB3, GAB2, ZSCAN26, SREK1IP1, PRICKLE3,
BCL9, C14orf132, PLCXD1, AP3M2, H2BC6, CCDC85C, DCAF13, TMEM120B, DECR2, CLDN15, JUNB, KDM8, ZNF862, LSM14B, H2BC4, YEATS2, ZMAT5, RNF25, GLI3, TMEM121, OTUD3

Gene set: pronetalol-7322
